Organism: Homo sapiens
Source: Harmonizome dataset Tahoe Therapeutics Tahoe 100M Perturbation Atlas
Set type: drug perturbation
Association: gene-drug perturbation associations by differential expression of gene following drug perturbation
Measurement: gene expression by RNA-seq

Increased expression (100):
- KCNMA1 (potassium calcium-activated channel subfamily M alpha 1)
- GAPDH (glyceraldehyde-3-phosphate dehydrogenase)
- PODXL (podocalyxin like)
- TRIO (trio Rho guanine nucleotide exchange factor)
- SERPINE1 (serpin family E member 1)
- CD44 (CD44 molecule (IN blood group))
- NDRG1 (N-myc downstream regulated 1)
- FLNB (filamin B)
- SPTBN1 (spectrin beta, non-erythrocytic 1)
- P4HB (prolyl 4-hydroxylase subunit beta)
- LDHA (lactate dehydrogenase A)
- SEPTIN9 (septin 9)
- SPARC (secreted protein acidic and cysteine rich)
- SQSTM1 (sequestosome 1)
- HSP90AB1 (heat shock protein 90 alpha family class B member 1)
- NAV2 (neuron navigator 2)
- FLNA (filamin A)
- PLAT (plasminogen activator, tissue type)
- RHOBTB3 (Rho related BTB domain containing 3)
- MYH9 (myosin heavy chain 9)
- THBS2 (thrombospondin 2)
- HDAC9 (histone deacetylase 9)
- LAMC1 (laminin subunit gamma 1)
- COL3A1 (collagen type III alpha 1 chain)
- TPM3 (tropomyosin 3)
- PALM2AKAP2 (PALM2 and AKAP2 fusion)
- FNDC3B (fibronectin type III domain containing 3B)
- DCBLD2 (discoidin, CUB and LCCL domain containing 2)
- IGFN1 (immunoglobulin like and fibronectin type III domain containing 1)
- ARRDC3 (arrestin domain containing 3)
- SLC39A14 (solute carrier family 39 member 14)
- APP (amyloid beta precursor protein)
- KLF7 (KLF transcription factor 7)
- HIVEP2 (HIVEP zinc finger 2)
- BNIP3L (BCL2 interacting protein 3 like)
- ZMIZ1 (zinc finger MIZ-type containing 1)
- ABL2 (ABL proto-oncogene 2, non-receptor tyrosine kinase)
- ARHGEF10 (Rho guanine nucleotide exchange factor 10)
- EEF2 (eukaryotic translation elongation factor 2)
- DPYSL2 (dihydropyrimidinase like 2)
- BACE2 (beta-secretase 2)
- SPTAN1 (spectrin alpha, non-erythrocytic 1)
- FTH1 (ferritin heavy chain 1)
- CALR (calreticulin)
- HNRNPA2B1 (heterogeneous nuclear ribonucleoprotein A2/B1)
- BHLHE40 (basic helix-loop-helix family member e40)
- LOXL2 (lysyl oxidase like 2)
- MPRIP (myosin phosphatase Rho interacting protein)
- SLC6A6 (solute carrier family 6 member 6)
- HLA-B (major histocompatibility complex, class I, B)
- AHNAK2 (AHNAK nucleoprotein 2)
- MSN (moesin)
- DDIT4 (DNA damage inducible transcript 4)
- TNFRSF10B (TNF receptor superfamily member 10b)
- ITGA3 (integrin subunit alpha 3)
- ATXN1 (ataxin 1)
- MT2A (metallothionein 2A)
- FBXL7 (F-box and leucine rich repeat protein 7)
- KLF6 (KLF transcription factor 6)
- SMAD3 (SMAD family member 3)
- PABPC1 (poly(A) binding protein cytoplasmic 1)
- RPS3 (ribosomal protein S3)
- SMG1 (SMG1 nonsense mediated mRNA decay associated PI3K related kinase)
- MBNL2 (muscleblind like splicing regulator 2)
- GPRC5A (G protein-coupled receptor class C group 5 member A)
- FNIP1 (folliculin interacting protein 1)
- SLC22A23 (solute carrier family 22 member 23)
- GBE1 (1,4-alpha-glucan branching enzyme 1)
- RPL26 (ribosomal protein L26)
- GANAB (glucosidase II alpha subunit)
- CD59 (CD59 molecule (CD59 blood group))
- CD99 (CD99 molecule (Xg blood group))
- MDM2 (MDM2 proto-oncogene)
- PLEC (plectin)
- ZNF292 (zinc finger protein 292)
- ABCA1 (ATP binding cassette subfamily A member 1)
- SHB (SH2 domain containing adaptor protein B)
- RUNX1 (RUNX family transcription factor 1)
- OR51B5 (olfactory receptor family 51 subfamily B member 5)
- RPL37A (ribosomal protein L37a)
- TLE4 (TLE family member 4, transcriptional corepressor)
- NCOR2 (nuclear receptor corepressor 2)
- HNRNPA1 (heterogeneous nuclear ribonucleoprotein A1)
- PRKAG2 (protein kinase AMP-activated non-catalytic subunit gamma 2)
- EPAS1 (endothelial PAS domain protein 1)
- NCKAP1 (NCK associated protein 1)
- SMYD3 (SET and MYND domain containing 3)
- ANXA2 (annexin A2)
- PDXK (pyridoxal kinase)
- DIP2C (DIP2 acetate--CoA ligase C (putative))
- SLC2A3 (solute carrier family 2 member 3)
- ADAM19 (ADAM metallopeptidase domain 19)
- RPS2 (ribosomal protein S2)
- MB21D2 (Mab-21 domain containing 2)
- ITPR3 (inositol 1,4,5-trisphosphate receptor type 3)
- RIPK1 (receptor interacting serine/threonine kinase 1)
- RAB7A (RAB7A, member RAS oncogene family)
- ARFGEF3 (ARFGEF family member 3)
- EIF4H (eukaryotic translation initiation factor 4H)
- CD109 (CD109 molecule)

Decreased expression (100):
IGFBP3, VIM, ADAMTS6, AKAP12, TMSB10, FN1, ABI3BP, COL8A1, PTMA, ZC3HAV1, KCNQ5, SAMD9, HSPA5, IFIT3, IFIT2, PRSS23, MARCKS, RIGI, SEMA5A, TAGLN2, SORBS2, COL5A1, SUCNR1, ZFP36L1, AHNAK,
DIRAS3, FBN1, TFPI, RRBP1, CACNA2D3, PDE4D, COL1A2, MX2, MAP1B, P4HA2, LOX, LRRC17, OASL, FNDC3A, MAP4K4, LMNA, CAVIN1, RPS6KC1, IL7R, IFI16, DDX60, CDC42EP3, SLC38A1, FLT1, TNS3,
SEPTIN7, S100A6, CALM1, CSTB, TPM1, CCND1, SERPINE2, SLCO1B3-SLCO1B7, IFIH1, TAX1BP1, S100A10, MED13L, RBMS3, IRF2BP2, MRPS6, SH3KBP1, JAZF1, SP100, GNAS, DKK1, RSAD2, NAV1, HSPB1, YWHAZ, FGF13,
PARP14, ISG15, CUX1, BZW1, COL1A1, BTG1, SAMD9L, ANKUB1, CYTH3, NPR2, ENO2, WARS1, FTL, PKM, LMAN1, S100A4, KRT81, CKAP4, CHD9, RABGEF1, AEBP2, SLC5A3, FRMD4A, ULK1, SLC25A36

Set: Lapatinib ditosylate_A-172
Lapatinib ditosylate perturbation in A-172 cell line (Tahoe Therapeutics)
